# CPC004 HEPG2 6H-trichostatin a-10.0

Organism: Homo sapiens
Source: Enrichr library LINCS L1000 Chem Pert
Set type: genes differentially expressed after treatment with a drug or compound
Resource: https://clue.io/

Up-regulated or higher (155):
GNAQ, PSMA7, CCNA2, RAB31, ACOX1, CALM1, CA12, CALCRL, GHR, NR0B1, BFSP2, GOLGA1, GTF2E2, BHMT2, AMPH, CCR3, ZNF451, MAP3K4, ARL4C, PTPRF, MCOLN1, PHGDH, GTF2H3, GYPA, CORO1A,
PRKCQ, APOE, CCNA1, TEDC2, BAIAP2, BLOC1S1, AHCYL2, ARHGAP28, AGPAT1, CRISP1, PSMD9, BLNK, FGF8, DUSP1, DHRS7, AIRIM, CCDC144A, SLC25A5, DCTD, C2CD2L, ZNF586, COL18A1, DAG1, CA5BP1, ELP4,
KCNQ1, ALDH9A1, INE1, CXCL11, COCH, C10orf95, LAMA3, PTK2B, TAF7L, CA4, DNAH3, CREG1, EIF2D, TM9SF3, ARPP19, FBXO24, BNIP3, C11orf71, POU3F2, CIB2, GRN, CLEC16A, C1QA, ACP1, KBTBD11,
ATP6V0A2, APOOL, CCDC59, NPY, CXCL10, CYP51A1, FZD4, NR0B2, DST, CRYZL1, ALG8, SPP1, CAPN9, ALDOB, CD8B, ZNF862, ANGEL2, GRTP1, COL4A3, NFIB, DHRS12, EDA, CRYGC, ARHGAP11A, PRCP,
CACNA1D, NAXD, BABAM2, OSGIN1, DGCR8, AQP4, BEST2, PIK3R3, CRH, GALR3, EPB41L1, PATJ, ZNHIT2, PIP4K2B, HDAC6, ANKRA2, H2AX, ATP6V1D, PAGR1, BIRC2, JMJD7, ESRRA, WWC2, SLC11A2, DMTN,
CREBL2, CRYGA, BAP1, BAX, GADD45A, CTSS, C5, CCND2, CDS2, GNAI3, DNASE1L3, RASA1, CLASP2, TAF9B, ARID1A, CCKBR, CDKN2A, EXOC7, ALAS1, FAM174C, HERC6, PLS1, FRS2, LSM14A, C1QB,
ARG2, ZNF783, DDX52, APBB2, DICER1

Down-regulated or lower (111):
AASDHPPT, ABCE1, ABL2, ACTN4, ACTR2, ACYP2, ADAMTS8, ADSL, ALX3, ANKRD12, AP2S1, APAF1, APOA1, ARHGAP25, ARID4B, ARID5B, ATP6V0C, ATP6V1C1, B3GALT1, BCR, BECN1, BMP4, BTN3A3, CALY, CAMK2B,
CASP1, CCHCR1, CCZ1, CD81, CDK5RAP3, CHAT, CHD3, CHL1, CISD1, CLN3, COPZ1, CRBN, CRYZ, CSNK2A1, CSPG5, CTNND1, CTNS, CTRL, CYP2A7P1, DAXX, DCAF8, DDX31, DDX3X, DEGS1, DMAC2L,
DPYSL4, DSP, DUX1, EBP, EIF1AX, ELK4, EP300, ERGIC3, EXO5, FAM149B1, FEZ2, FGA, FGFR2, FUT9, GAPDH, GFAP, GNB1, GPAA1, GPR137, GRIN1, HBB, HFE, HMG20B, ICAM3, IFNA14,
IGF1R, IREB2, IRF1, JADE2, JMJD6, JPT2, KCNA6, L1CAM, LAX1, MAPKBP1, METRN, MPP3, MYO1F, NOP56, NPR2, NRP2, OXA1L, P3H2, PCLAF, PLXNA1, PREPL, RFX5, SGF29, SH3BP5, SKIC2,
SMNDC1, SOX11, TAPBPL, TCF7, TMCO1, TMEM258, TOP2A, TP53BP1, TSPAN4, TUBB6, USP14
